Organism: Homo sapiens
Source: CM4AI KOLF21J CRISPRi Gene Perturbation Atlas, Harmonizome

Up-regulated genes (243):
ZNF879, MLIP, HIC1, PRODH, ALKBH6, ATOH7, ARAP2, RSF1, LEPR, PIK3R6, ANKRD65, SPATA20, PSD, UTRN, VIPR1, PCSK7, ZMYM6, DNAJC12, SLC36A3, RAD21L1, LRRN4CL, IQCJ, CD8B, ABO, ZNF626,
RS1, CFAP65, NPB, BCL2L15, CD80, PRCD, NPIPB6, IL11, SLAMF1, ZNF324B, TSC22D4, B4GALT2, PCDHGA1, MIA, DCLRE1C, IL15RA, CAT, SCN10A, CYP2J2, MYPN, CSGALNACT1, RNF113B, CR1L, GLT6D1, CAND1,
EIF3CL, ETNPPL, ERICH1, DDX47, BZW2, SCIMP, KCNK2, SFTPB, ACSL5, PRRT4, GABRA1, EIF4A2, HTRA4, ACKR3, ELAVL3, HPCAL4, ABCB8, THPO, CPZ, AKAP3, LIPK, ANGPTL6, BTC, CCR10, SPARCL1,
SLC16A11, CAPN1, ILF3, DNAJB7, PLA2G5, BIRC3, PIGB, RUNDC3B, FGF21, VAT1, FCGR2A, SHISAL2A, ADH1A, CD68, ASPG, CRH, CD226, TMEM196, ELMOD1, HEY1, MAB21L2, IFNE, PMCH, STRIP2, UFSP1,
RABEP1, C5orf58, LYG1, FGD2, JPT1, AKR7A3, TBXA2R, DNAH2, THSD1, GAL3ST2, DNAAF8, PSKH2, PDF, UBE3A, STRIT1, NCK2, EDN3, SLC24A2, COMMD7, CCNL1, METTL5, ITIH4, DCTD, NSG2, MRPL39,
ANXA1, CD38, RASL11A, SLC16A4, C19orf38, CDKN2B, CLINT1, NPIPA8, RGPD4, AIFM3, ACRBP, IPO4, ELN, NECTIN3, ENOSF1, BPIFB3, DBH, AOC1, PCDHGA5, PPP2R5C, PSMC6, UPK3BL2, ZMAT1, OR2F1, SLC47A2,
GPRC5D, CPLANE2, PLEK2, PAX8, H1-5, RAC2, STAP1, MFAP5, CNTF, OVGP1, TMEM255A, ZNF396, POM121L2, JAG2, EGR3, HAS1, OR6B1, RGS22, FERMT2, LYNX1, SPATA6L, OR2AG1, PADI4, PTCH2, DNAH8,
GPR78, OR2AT4, IFIT1B, MAD1L1, ZNF675, SHD, ECRG4, SLITRK1, WDR25, BTNL8, CHRNA5, OC90, METTL22, INSRR, HEPHL1, CRYBB3, NCOR2, SHISA4, MYO1A, AP3M1, ANKRD7, GABRA4, ADAM20, SLC7A14, RIBC2,
LRRC3, AZU1, CHST5, PARP9, LMOD3, CABP4, HES7, RIIAD1, UQCC2, ACSM6, PDE6A, MTMR11, EMP3, SYNPO2L, ZEB2, HUS1B, SLC23A3, NOD2, GHRHR, NCR3LG1, SIAE, KLHL6, RNF32, ASB9, KCNK7,
USH1G, PDCD1LG2, SLITRK6, TSACC, CALHM2, KISS1, C1QTNF7, C16orf86, ESRP2, NPPC, TRAPPC3, CD300A, SOX7, SCT, ZNF222, FBXW8, SLC36A2, NBPF14

Silenced gene: TNRC6A
